# SGPP1

Organism: Homo sapiens
Source: CM4AI KOLF21J CRISPRi Gene Perturbation Atlas, Harmonizome

Up-regulated genes (290):
ABCC8, ABCG8, ACTG2, ADGRG1, ADRB3, AHCYL1, AKR1B15, AKR1D1, ALKAL1, ALLC, ALOXE3, ANKRD22, ANKRD40, ANO3, APOA5, APOBEC3H, ARHGEF15, ASB15, ASIC4, ASRGL1, ATOH7, BCL2L15, BHMT2, BIRC3, BLTP1,
BPIFB1, BTAF1, C3orf18, C5orf46, C9orf50, CACNG1, CALCA, CALML6, CAMKK1, CARNMT1, CATSPER3, CAV3, CCDC17, CCDC63, CCDC85A, CCL27, CD22, CD226, CD27, CDC34, CDH17, CDSN, CEACAM8, CFB, CGB7,
CHRNB3, CLDN2, CLEC4A, CLEC9A, CMC2, COL23A1, CREB3L3, CRLF2, CRYGA, CRYGS, CSAG2, CSTL1, CTNNA3, CTSS, CTSV, CXCR2, CYS1, DDHD1, DEFB123, DIPK2B, DOCK1, DOCK11, DRC10, DRD5, DSG3,
ECT2L, EFCAB9, EIF2S3B, EIF4H, EPCIP, EVI5, EXT1, FAM151A, FAM153A, FAM177B, FAM181B, FAM219B, FAT3, FBLN7, FCN3, FEZF1, FIBIN, FLACC1, FMOD, FNDC3B, FOXC1, FOXG1, FOXM1, FPR1, FRG2C,
GAL3ST2, GALM, GALNTL5, GAPDH, GDA, GDF10, GGTLC3, GIGYF2, GLYAT, GOLGA6A, GOLGA6L4, GPI, GPR156, GPR75-ASB3, GPR83, GRIN1, GRM4, HAPSTR1, HHLA1, HIC1, HNRNPD, HSPA1L, HSPB6, HTR3E, IFT20,
IGIP, IL17REL, IL22RA1, IL27, IMPG1, ITGA8, ITGAX, KCNE1, KCNH3, KCNJ2, KCNJ4, KCNJ9, KCNMB1, KCNU1, KLHL29, KRT222, KRT86, LEKR1, LIMCH1, LOC114841035, LOC122526780, LOC124903233, LRRC46, LSM11, LTBP2,
LY6G5C, MAGIX, MAJIN, MANSC4, MAP3K2, MAPK14, MBNL1, MC5R, MIA, MIB2, MMP28, MOV10, MS4A4A, MSR1, MTFR1L, MTMR9, MUC5B, MUCL1, MYEOV, MYF5, MYO18B, MYO7A, MYOCD, MZB1, NGFR,
NIBAN3, NIPSNAP3B, NMNAT1, NPIPA7, NRGN, NT5DC1, NXPH4, OGDHL, OR56B2, OXTR, P2RY6, PAICS, PAQR6, PASD1, PATE2, PCDH11X, PCDH19, PCDHGB1, PDCD1, PGF, PIWIL1, PKN2, PLIN1, PMP2, PNLDC1,
PNMA6F, POF1B, PRR22, PTK6, PTPN22, PURG, RAB7B, RABEPK, RAG2, RAI2, RBP4, RGL4, RGPD6, RHEX, RHOXF2, RPEL1, RPUSD3, RSPH6A, RTP3, S1PR1, SAA2, SAMD12, SAMD15, SATB2, SBK2,
SDR16C5, SDSL, SEPTIN11, SERPINA12, SERPINC1, SGSM3, SH2D1B, SH3RF2, SIDT1, SIX2, SKOR2, SLC6A13, SLC9A2, SLC9C2, SMC1A, SORCS1, SOWAHA, SPINK9, SPRR2E, SSTR5, ST6GALNAC2, ST8SIA4, STAB1, STAP2, STH,
STX11, STYXL2, SUN5, SYT15, TAS2R30, TBC1D12, TBC1D28, TGFBR1, TIMM23, TIMM23B, TINCR, TMED1, TMEM132A, TMEM209, TMEM212, TMPRSS13, TMPRSS5, TNFSF4, TNNI2, TPPP3, TREH, TRIM13, TRPM2, TSKS, TTC36,
U2AF1L4, UBR1, UFSP1, UPK1A, UPK2, UPP2, WNK4, WWOX, XCL1, ZBTB24, ZBTB46, ZC3H12C, ZFHX2, ZNF12, ZNF132
